# ketoconazole-1285

Organism: Homo sapiens
Source: Harmonizome dataset CMAP Signatures of Differentially Expressed Genes for Small Molecules
Set type: small molecule perturbation
Association: gene-small molecule associations by differential expression of gene following small molecule perturbation
Measurement: gene expression by microarray

Increased expression (98):
THBS1, AURKA, SOAT1, NUMA1, FRY, SWAP70, PVR, IL6ST, HERC4, COPS2, GK, TM9SF4, NUP160, RUFY3, INCENP, H1-4, BNIP1, TAOK1, DDX31, SNRPA1, DNAJC1, ZNHIT2, DGCR8, MID1, DGCR11,
REPS1, ADCY3, SRSF1, FST, KATNBL1, GRSF1, FTH1, SENP3, JAG1, CAPN10, NR4A2, MTARC2, KDM7A, DNAJC4, TNFRSF21, G0S2, ARG2, SIPA1L1, IL24, RUSF1, PCM1, HIPK2, KCNG1, ADGRA3, IL1RAP,
VAMP2, IGHG1, PDE4B, FAM50B, NCBP1, ST14, NRP1, UCP2, PKP4, SLC7A1, SLC20A2, NFATC3, NEK3, DMTN, CREM, KAZN, ATF7IP, ZSCAN18, GCAT, ZNF821, KYNU, CASP10, DOCK4, PKNOX1, ZNF34,
HAAO, TRAM2, EGR3, RBFOX1, SPATA20, TPD52L1, DRD2, PLAGL2, TYW2, GRIP2, SENP6, GAB2, RANBP1, ERLIN2, AEN, MMP14, PTGES2, ACACA, EXO5, HTATIP2, CRISPLD2, TAF1C, MAP4

Decreased expression (97):
ADM, ADRB2, ALDOC, ARID3B, BATF, BHLHE41, BICRA, BNIP3, BNIP3L, BRIP1, C1orf21, CCDC6, CCDC88C, CD69, CD82, CHST12, CLSPN, CORO7, CRYBB2P1, CTSD, CX3CR1, CYTIP, EGLN1, EGLN2, ENO2,
F3, FAM222B, FCGR2B, FILIP1L, GJA1, GPHN, GPNMB, GPRC5C, HCAR3, HILPDA, HOPX, HPCAL1, ITGB7, JADE3, KDM3A, KDM5C, KPTN, LRRC42, MICOS10P1, MINDY1, MPI, MTRF1, MXI1, MYLIP, NCF1C,
NDRG1, NEDD9, NMB, NT5M, ORAI3, P4HA1, PAQR4, PDK1, PFKFB3, PLOD1, PLOD2, PPFIA4, RAB17, RAD54L2, RCBTB2, RGS13, RGS2, RNF121, RNF122, RNF19A, RNF2, RRAGA, SCYL2, SLC2A5, SLC6A8,
SPP1, STAG3, STBD1, TCTA, TGM5, TLE5, TM7SF2, TM7SF3, TMEM45A, TNNT1, TPBG, TRMU, TUBB6, UPB1, UPP1, VGLL4, VPS11, YEATS2, ZBED8, ZHX2, ZNF395, ZNF623
